Organism: Homo sapiens
Source: Enrichr library LINCS L1000 Chem Pert
Set type: genes differentially expressed after treatment with a drug or compound
Resource: https://clue.io/

Up-regulated or higher (80):
CDHR1, ALDOB, EDNRB, REX1BD, NUSAP1, HAX1, PDE4DIP, ERLIN1, TM4SF1, DICER1, UBE2C, GOSR1, CDK5R1, PPFIBP2, PPIA, KIF1B, BCL2, PTK2B, CD40, APOE, ITGB2, FAM234B, HCG4B, GRK4, C6orf62,
ERG, CLDN7, ASRGL1, INF2, AKAP13, EID1, NR0B2, ASS1, APBA1, C2CD5, ZNF586, SNCA, AKAP9, EMC7, DIAPH2-AS1, CBLL1, MAP4K5, DCTN5, FZD1, NOS3, EHD1, PLEKHM1, KRT4, PPP1R9A, PHKB,
RAB11B, ISYNA1, CCNC, HHLA1, IRS4, CHML, UBQLN2, ZNF862, CHD1L, MELK, CENPN, CCDC25, ADH5, GRK6, KRT12, IFNA2, CILP, EDAR, STIMATE, PHGDH, DUSP6, EIF2S2, BTD, ADGRB1, NR0B1,
ING1, EPB41L1, RITA1, KLHL35, HBB

Down-regulated or lower (95):
- LAMA2 (laminin subunit alpha 2)
- PLXNA1 (plexin A1)
- EPAS1 (endothelial PAS domain protein 1)
- ADCY9 (adenylate cyclase 9)
- AOX1 (aldehyde oxidase 1)
- DKFZP434A062 (uncharacterized LOC26102)
- ESRRA (estrogen related receptor alpha)
- LMX1B (LIM homeobox transcription factor 1 beta)
- ABCG1 (ATP binding cassette subfamily G member 1)
- NPEPL1 (aminopeptidase like 1)
- CTNNA1 (catenin alpha 1)
- ADAR (adenosine deaminase RNA specific)
- KCND3 (potassium voltage-gated channel subfamily D member 3)
- RAC2 (Rac family small GTPase 2)
- CDY1 (chromodomain Y-linked 1)
- CLCA2 (chloride channel accessory 2)
- GAL (galanin and GMAP prepropeptide)
- HNRNPH2 (heterogeneous nuclear ribonucleoprotein H2)
- NRG1 (neuregulin 1)
- UCP3 (uncoupling protein 3)
- CACNB1 (calcium voltage-gated channel auxiliary subunit beta 1)
- METTL4 (methyltransferase 4, N6-adenosine)
- STAT5B (signal transducer and activator of transcription 5B)
- CREBL2 (cAMP responsive element binding protein like 2)
- CEND1 (cell cycle exit and neuronal differentiation 1)
- RPL18 (ribosomal protein L18)
- CHRNG (cholinergic receptor nicotinic gamma subunit)
- ZPBP (zona pellucida binding protein)
- ETF1 (eukaryotic translation termination factor 1)
- IPO13 (importin 13)
- COMT (catechol-O-methyltransferase)
- NOSIP (nitric oxide synthase interacting protein)
- IKZF4 (IKAROS family zinc finger 4)
- ELK4 (ETS transcription factor ELK4)
- DSP (desmoplakin)
- IL1R1 (interleukin 1 receptor type 1)
- PUS7L (pseudouridine synthase 7 like)
- LINC01565 (long independently transcribed non-coding RNA 1565)
- REEP4 (receptor accessory protein 4)
- AKIRIN2-AS1
- ABCC6 (ATP binding cassette subfamily C member 6)
- ZP2 (zona pellucida glycoprotein 2)
- SLC38A6 (solute carrier family 38 member 6)
- SUB1 (SUB1 regulator of transcription)
- RPA1 (replication protein A1)
- DTX2 (deltex E3 ubiquitin ligase 2)
- ARID5B (AT-rich interaction domain 5B)
- FDFT1 (farnesyl-diphosphate farnesyltransferase 1)
- POLR1HASP (POLR1H antisense, pseudogene)
- IDH2 (isocitrate dehydrogenase (NADP(+)) 2)
- LRP3 (LDL receptor related protein 3)
- CCL5 (C-C motif chemokine ligand 5)
- RPAP1 (RNA polymerase II associated protein 1)
- RREB1 (ras responsive element binding protein 1)
- DAXX (death domain associated protein)
- FGA (fibrinogen alpha chain)
- ITIH4 (inter-alpha-trypsin inhibitor heavy chain 4)
- TMEM109 (transmembrane protein 109)
- GM2A (ganglioside GM2 activator)
- DRD1 (dopamine receptor D1)
- CD33 (CD33 molecule)
- COLQ (collagen like tail subunit of asymmetric acetylcholinesterase)
- NALF2 (NALCN channel auxiliary factor 2)
- GRK3 (G protein-coupled receptor kinase 3)
- DCAF6 (DDB1 and CUL4 associated factor 6)
- BABAM2 (BRISC and BRCA1 A complex member 2)
- NOC2L (NOC2 like nucleolar associated transcriptional repressor)
- EGFR (epidermal growth factor receptor)
- TEAD3 (TEA domain transcription factor 3)
- LOC100170939
- IPO7 (importin 7)
- EGFL6 (EGF like domain multiple 6)
- AKR1A1 (aldo-keto reductase family 1 member A1)
- EHMT1 (euchromatic histone lysine methyltransferase 1)
- CANX (calnexin)
- CEBPD (CCAAT enhancer binding protein delta)
- RPS6KA1 (ribosomal protein S6 kinase A1)
- LDLRAP1 (low density lipoprotein receptor adaptor protein 1)
- CD164 (CD164 molecule)
- PCLAF (PCNA clamp associated factor)
- HTR5A (5-hydroxytryptamine receptor 5A)
- OXCT1 (3-oxoacid CoA-transferase 1)
- PPP6R1 (protein phosphatase 6 regulatory subunit 1)
- POP4 (POP4 ribonuclease P/MRP subunit)
- CLIP1 (CAP-Gly domain containing linker protein 1)
- PKLR (pyruvate kinase L/R)
- CADM4 (cell adhesion molecule 4)
- ZDHHC6 (zDHHC palmitoyltransferase 6)
- SYNRG (synergin gamma)
- ARFGAP1 (ARF GTPase activating protein 1)
- ATF4 (activating transcription factor 4)
- ABI2 (abl interactor 2)
- CDC42BPA (CDC42 binding protein kinase alpha)
- ARL4D (ARF like GTPase 4D)
- CACNA1I (calcium voltage-gated channel subunit alpha1 I)

Set: CPC006 NCIH2073 6H-mln2238-10.0
